LJP009 HEPG2 24H-KIN001-265-10
Homo sapiens, Enrichr library LINCS L1000 Chem Pert

Set type: genes differentially expressed after treatment with a drug or compound
Resource: https://clue.io/

Up-regulated or higher (118):
AAMDC, ABCC3, ABHD4, ACAT2, ACLY, ADO, AGT, AKR1C1, AKR1C2, AKR1C3, ALDH3B1, ALDOB, ALDOC, ALOX5AP, ANXA9, APOE, ASNS, ATF4, BBOX1, BLNK, BNIP3L, BST2, C14orf132, C5, CARMIL1,
CCNG2, CDK14, CEBPA, CERS6, CES1, CFB, CFDP1, CHI3L1, CPB1, CRISP3, CSTA, CYP4F3, DDIT4, DHCR24, ECHDC2, EHD3, ELP1, EPS8L2, ERBB2, EVL, FBLN1, FBP1, FBXO7, FDFT1, FGFR3,
FOSL2, GATM, GPNMB, GRAMD2B, GSTA1, HDAC6, HMGCS2, HMOX1, HP, ID2, ID4, IL17RB, IRF9, ITGAM, ITGB2, LAMP2, LSS, MAGED2, MINDY1, MNDA, MPC2, MPST, MS4A3, NFIL3, NSDHL,
NUPR1, OBSL1, PCK2, PDGFD, PDLIM1, PDZK1, PDZK1IP1, PHGDH, PIK3R1, PLAGL1, PLBD1, PTN, PTX3, PYCARD, QPRT, RASSF2, RBKS, SCP2, SERPINA1, SERPINA5, SESN1, SGK1, SLC4A4, SLC7A11, SLPI,
SMARCA2, SOX9, SPATA20, SRC, ST13, STC2, STXBP2, SULT1A1, SYNE2, TF, TMEM97, TMT1A, TSKU, TST, TTC38, UGT2B28, VAT1, WWOX

Down-regulated or lower (97):
ADAM9 AKAP12 AREG ATP1B1 BMP4 BTG3 CADM1 CCN1 CCN2 CCNA2 CD9 CDC25A CDK1 CEMIP CEMIP2 CKS2 COL3A1 COMP CXCL1 CXCL14 CXCL2 CXCL3 CXCL8 DKK1 DPH2
DPYSL3 DUSP5 DUSP6 EFNB2 EIF5A ELK3 EMP1 EPCAM EPHA4 EREG EXOSC4 F2RL1 FABP5 FAM3C FKBP11 FOSL1 GAL GPRC5A HES1 HOPX ICAM1 ICAM2 IER3 IGHM IGKV4-1
ITGA6 ITGB5 JAG1 KLF2 KPNA2 LMO3 LSM5 MAB21L2 MAL MYDGF NNMT NPY NT5E NUP58 ODC1 PFKP PHLDA1 PHLDA2 PLA2G2A PLK1 PLOD2 PNP PPIB PRPF4 PSMA2
RAPGEF5 RCC1 SCEL SELENOW SMAD1 SNRPG SPARC SPRY1 SPTAN1 SPTBN1 STEAP1 SYNCRIP TCF4 TFF3 TNC TOP2A TUBB2A UBE2C UBE2S UPP1 VCAN YKT6
